Set: MAU2
Species: Homo sapiens
Database: Harmonizome dataset CM4AI KOLF21J CRISPRi Gene Perturbation Atlas
Description: MAU2 sister chromatid cohesion factor.  (NCBI Entrez Gene Database, 23383)
Set type: gene perturbation
Association: gene-gene perturbation associations by differential expression of gene A following perturbation of gene B
Measurement: gene expression by RNA-seq

Increased expression (330):
ARL5C, SOX7, SLC52A1, CD52, MAGEA4, PRDM7, AZU1, ASB2, KLHL31, RCSD1, ANKRD55, ARG1, MEI1, KRABD3, FAM178B, P2RX7, TLE6, TFPI, EBF4, GAL3ST2, DNAJB13, COX7A1, VIT, TBX20, CERS3,
COL19A1, RTKN2, WAS, ATP10B, GUCY2F, BHMT, MEIS2, PARP10, ADH6, RLN1, CRIP2, MAGEL2, OCA2, CCBE1, PRKCB, S100A5, TPBGL, TMEM218, ENPP6, ZNF556, CLTA, LILRA6, LCN15, SPINK14, TTLL8,
TMEM121, NPIPA8, ACVR1C, CD69, HBA2, MEP1B, P2RY2, TNFRSF13B, TREM2, SLC39A4, CNTNAP4, ABHD16A, PKD1L1, PROB1, LRRC56, SP7, PECAM1, PLCH2, C19orf38, SIGLEC5, SPRR1B, HES4, C1orf54, DRP2, SLC26A9,
OLIG3, OR4F17, NOTUM, WTIP, OR2A42, ZNF467, THRSP, NRROS, TNC, ACTL8, LOC114841035, ALPG, TMOD4, OTOA, UNC93A, GPX6, FKBP6, LTB4R2, C2orf72, ADGRG7, RHCE, HEY1, DUSP9, SPRR2A, OR1R1,
MINAR2, CIMIP2A, MAP3K4-AS1, CIMAP1C, C8orf90, PRRT1B, C19orf85, LOC124902436, CTXND1, RHEX, MINDY4B, CCNP, TAFA1, VXN, C16orf90, FMO1, HSPB6, NHLRC1, C1orf162, LRIT3, UROC1, SLC22A25, CD79A, CALCA, OLAH,
CLIP4, CCR6, NXPE1, IRF7, RUNX3, FAS, C9orf43, PDF, MUSTN1, ABCC11, RPL22, WDR64, GC, XKR3, SYT15, WDR93, COX8C, FOXI2, STK25, CFAP99, KLHDC8A, A1CF, CCNO, IL40, SLC34A2,
TMEM86B, DRD2, CAGE1, APOC2, KISS1, SLC22A24, FBXO47, ZNF648, AMH, COL9A2, CRYBA4, EPGN, MLIP, PGM5, PPP1R3C, NOS2, CDH10, CMPK2, PLEKHS1, TIGIT, PCDHGB1, PABPC4L, AQP7, RBMXL3, C11orf96,
KLHL9, CRYBB3, HSF4, GCOM1, DDX4, CALHM1, ALOX15B, ADAM2, RTBDN, CYP1A1, HSPA1L, PRSS50, ADGRA1, TREML1, SLC6A3, CLCF1, DKK1, TM4SF19, MEPE, FAM181B, WNT4, WNT1, AFTPH, ENO3, TMEM255A,
PRDM16, ZNF835, ZNF831, PTK6, CRYGB, PHACTR3, PLA2G2C, SERPINB4, FXYD3, GRM6, KRTAP13-4, LRRC61, SMCO3, ORM2, DBH, IP6K3, TYR, VAV1, TMEM52B, GPR150, BRAF, MYL6, TEC, PDE11A, DOCK5,
NME8, SIVA1, AMPH, TMEM86A, NR4A3, USP33, ROBO2, RPS4X, LOC124903233, DEXI, OLFML2A, ORC4, TNFRSF11A, FOXL2NB, TIPRL, TAF12, CHGB, PTTG1, LNX1, PWWP3B, KCNA7, INHBA, INTS2, PSME2, MARVELD1,
VIPR2, ATXN7L2, PEX2, GPC6, EVL, HMMR, SERHL2, PAK3, PLA2R1, SDHA, MAP2K1, COL9A1, RBMS2, UTP23, RPL39, EMC8, ZSCAN1, TMA16, VPS36, CCDC171, CSF2RA, COA3, S100A11, NUP58, LIN9,
SETD9, NUSAP1, LEPROTL1, LAMA1, NGDN, PROS1, CRTC1, ARID1A, RIBC2, ILK, SLC25A35, SLC5A2, TTC6, GRIN2D, RGS20, RUMY4, STAG1, TMSB10, TDP2, C14orf132, ACTR10, RNFT1, SPTSSB, MTERF4, THBS1,
ZNF429, LMO7, GON4L, SLC35A4, GABARAP, COX8A, FAM204A, HSP90AA1, IRF6, CKAP2L, SFRP2, MALL, SNX16, IFITM2, PKD2L2, TEAD2, EXOSC2, KIF5B, CCDC88C, EIF3K, ARHGEF12, LEFTY2, TBCA, KMT2D, RBBP9,
MRPL38, BEND7, FBXL17, DYNLRB1, CAMSAP2

Decreased expression (187):
TMSB4X RAB3GAP2 CELF4 KIFC2 KCND2 ZNF624 CDH9 FITM2 ZNF816 KCNJ8 TGFBR1 MAGI1 MYD88 SLC16A1 PEAK1 NDUFS6 CERS5 IDNK COPB2 SPSB4 DDX55 AP1S2 ZNF311 TMEM47 GK5
PLAC9 DDIT3 CADPS2 KIRREL1 RASEF RGS7 RANBP3L PDZD9 ADRA2A DNAH10 CARD6 DENND2D HLA-DMB PTGDS IGFL4 SERPINE3 PSMA5 ZPBP PKN1 RPL13A OVCH1 LVRN PRDM1 PNLDC1 LMO1
SYT15B CCDC62 WNT5A IQCC LTC4S CDC42EP1 CITED1 GAS1 FBXL22 ABO ABTB1 PCDHA11 SPAG4 RAG1 EFCAB12 ESR1 SP140 MXRA5 LSMEM1 AGA-DT PSPN EEF2 POMC C6orf163 ABCB7
WDR43 MAT2A DAP3 TNFSF13B GJC3 KCNV2 ZNF649 CENPP KBTBD12 TMEM120B ASMTL RAB33A ATP1A2 NCAM1 ATP6V1C2 PLD5 PPP6R3 CHST8 NEK8 SYT6 SEC61A1 CHST9 POM121C PPP3CA FLVCR1
TMTC4 PRPS1 SESTD1 CCDC117 ANO9 PLPP7 SIRT2 DTNA BTG1 PDE9A PCDH11X PAK1 ZNF335 ENKD1 PLAAT5 NTMT2 IL1RAPL2 TOX4 BPTF IFT52 CSK IRF2BP2 TRIM35 RPS17 NEURL4
RNF187 MORN2 DNAJB6 RPL14 MKRN1 ALDH3A2 RPL9 SLC43A3 CHID1 DMC1 XBP1 DPP7 KLHL32 RNF43 C19orf47 TLL1 ADCY10 MFGE8 PUS7 GADD45A DIS3 ZNF17 MTCP1 FBXO22 C9orf78
SLC6A16 SMIM19 ELP1 SALL3 GNG4 CRYBG1 FAM184A RHPN2 GRID2IP SNTG2 ZMYND8 PNPLA6 SERBP1 SYNC USP9X TCP1 MVB12B ACYP1 ARHGAP39 FAAP24 FBLL1 ZNF550 ACKR4 PAMR1 FA2H
RERG FKRP SNX13 MAPK14 MRPS18A KIAA1328 PLPPR5 ATP11A TTI1 AKAP1 SLAIN2 CARMIL1
